# H2BC6

Organism: Homo sapiens
Source: CM4AI KOLF21J CRISPRi Gene Perturbation Atlas, Harmonizome

Up-regulated genes (199):
SCN10A KLK3 HABP4 ABCA10 TRPC7 MINDY4B NOVA1 AAK1 MED10 FOXL3 OR6B3 RP1 SGCG TRIM36 CPA2 MYO1A HBM CYP2E1 MYEOV CD27 LBHD1 PCDHB14 PTK6 CLEC18B SCPPPQ1
HMX1 C9orf50 HP MAP1LC3A IL22RA1 CMPK2 ZFP28 FAM161B ERBB3 SOX1 NPPA ZNF132 CRYBB3 SRGN DLX4 EFHC1 TPSB2 ZNF556 TEX52 PPEF2 SLITRK1 FAT3 MATK RAD51AP2 TLX2
CYP26B1 HK2 CBY2 CCER2 GCOM1 ADORA3 SUPT20H CLSTN1 CEBPA KCNH3 CTSV SOX30 PLSCR3 OR1A1 TREM2 CFAP91 LYSMD3 RD3 NUTM2F LRRC46 FZD6 SLC6A17 CD274 ZNF664-RFLNA EDNRB
TGM6 LRRN4CL NPPB RASSF10 HKDC1 ZC2HC1B MEIKIN SULT2A1 LRG1 PTGER1 OR7D4 MSMP ITK TMEM88 TPRG1 CYS1 RASL10A LY75 PPBP PDE1A CATSPER1 MEPE TAGAP GRIN3A ZC3H11B
TTC24 PRAP1 FNDC5 CRYBB2 TMEM260 CLEC9A NIPAL4 SIDT1 NPHP3 PROC SELE CCDC198 CCDC38 PTCRA DHRS7C DIRAS2 PLIN4 EXTL1 KLHL32 H3C3 RILP OR52E4 CLEC4F RSL1D1 DDX24
APOL3 NPC1L1 GPR4 CIMAP2 PRRT1B CEACAM8 YIPF7 SLITRK6 TAS1R1 CTRB1 GATA3 CBX8 TCF4 PPP1R7 IGIP CIST1 IDH3A CA5A PYROXD1 SNX30 CD79A DNA2 AMER2 CCDC80 SLC28A1
FNDC1 LALBA PPA1 MYLK2 WNK4 EPHB3 SCG2 SYN2 ATP9B MIOX RNF113B SH2D6 TEKT5 SLCO2B1 SPAST NIPSNAP3B PRSS54 PMP2 MDGA1 SERPINA5 PLCD4 CNTN6 NUGGC CCL15 ENKUR
AGR3 CYP2A6 SPATA46 KLK14 TEX19 STARD6 PCDHA3 NEB CFAP263 MROH5 GABRR2 TAF9B ELFN2 CD300LF GAB4 MMRN1 PCDHA5 KCNK10 ANKS4B NCF4 IFITM10 CFAP69 CLEC7A CXCL14
